Gene list: GZMB
Organism: Homo sapiens
Source: Harmonizome dataset LINCS L1000 CMAP CRISPR Knockout Consensus Signatures
Set type: gene perturbation
Association: gene-gene associations by differential expression of gene A following perturbation of gene B
Measurement: gene expression by L1000 assay
granzyme B (granzyme 2, cytotoxic T-lymphocyte-associated serine esterase 1). Cytolytic T lymphocytes (CTL) and natural killer (NK) cells share the remarkable ability to recognize, bind, and lyse specific target cells. They are thought to protect their host by lysing cells bearing on their surface 'nonself' antigens, usually peptides or proteins resulting from infection by intracellular pathogens. The protein encoded by this gene is crucial for the rapid induction of target cell apoptosis by CTL in cell-mediated immune response. [provided by RefSeq, Jul 2008] (NCBI Entrez Gene Database, 3002)
Link: https://ncbi.nlm.nih.gov/gene/3002

Increased expression (250):
EIF1AY, RPS4Y1, GPRC5A, TGM2, KRT18, KDM5D, EZR, KRT7, TPD52L1, GZMA, KRT19, CXCL9, S100A8, LTF, FIS1, FSTL1, IFI27, ASS1, SERPING1, CLU, BPGM, CCL5, TSPAN13, FCGR3B, CRYAB,
IL7R, STXBP2, MET, LIMCH1, PLAAT3, ASNS, PRF1, CFH, GZMK, ADAMTS1, LBH, CCL19, DYNLT1, RND3, NKG7, GPX3, NPL, CXCL13, MMP7, FKBP11, S100A9, MT1X, ADGRG2, C1S, AKAP8,
CFB, SLPI, ANXA3, KLRK1, BMP2, AXL, CHI3L1, LOXL1, SERPINB9, HTATIP2, MARCO, HSPB8, CAV1, DDX3Y, AMIGO2, S100P, HECA, TUFT1, GZMB, PRKCZ, SH3BGRL3, GNLY, SLC38A1, BLNK, TACSTD2,
FXYD3, ADIRF, S100A12, LUM, UAP1, TAP1, AIM2, ITGA3, C1R, CLDN1, ZHX2, DNAJA3, REXO2, ARHGAP29, ID1, ACTN4, EHD3, PDHX, ANXA1, CD163, LTBP2, STK17A, CSF2RB, CCN2, GZMH,
CUX1, GBA1LP, S100A11, EIF5B, MYO6, ISG20, CEMIP2, TNFSF10, MELK, IL32, CA12, RIT1, BCL2L1, PLA1A, NNMT, RUNX3, C1QB, SCGB1A1, MNAT1, ALOX5, KRT17, MAGEA4, GPR137B, BLVRB, TRIP6,
CD40, RETREG1, DSE, PTGDS, SELENBP1, CXCL10, PTER, IKZF1, TRIM22, VAMP8, RHOF, TP63, CSRP2, NXN, PERP, PCNA, HBP1, RRBP1, EFEMP1, ARHGEF10, ME1, PALLD, BDNF, FADS3, SIK1,
FNDC3B, FRYL, SPP1, LCK, SEC62, SLC2A1, SLC31A2, TCTA, CYP4B1, SLC1A1, TUBA4A, RAB13, AZGP1, MAT2A, SPOCK2, EPS8L2, CD8A, HMOX1, IL6, TNFRSF12A, TPST2, SLCO4A1, ADGRG6, AHSP, NRBF2,
ANOS1, GALNT2, DKK1, CAV2, ALAS2, TAX1BP1, CDC34, TMEM45A, BRD4, COL4A3, KCNJ15, SLC7A5, GALNT14, PTCH1, PXDN, FCN3, DENND1B, USP9Y, RBCK1, WWC3, NKX3-1, ATP6V1D, IFITM1, AQP9, AUTS2,
ELP1, NAT1, APOL1, MTCL1, ABCC4, KDELR3, TRIM58, CXCL11, STAT4, INHBA, FADS1, GABARAPL1, IGFBP6, FTH1, S100A2, STK38, PMP22, NDNF, KRT13, ZMYND8, UXT, HMGCS1, HSPA1A, WIF1, KLRF1,
SLC6A8, NSFL1C, CNOT4, JADE1, CYP2C8, SOD2, TRIM16, MICB, USP47, TGFBR3, RBM47, CRP, STK26, CDK19, FMO3, RBPJ, MALL, PSMB9, DUSP4, ORMDL2, NFIB, ADRB2, IFITM3, SLC39A8, SLC4A1

Decreased expression (250):
DLK1, PEG3, XIC, PEG10, ARID4A, CD36, MARCKS, WDR7, NUSAP1, SCG5, MEN1, SMC1A, FCGBP, IGFBP5, COG7, IARS2, SPON1, H1-10, PLK1, HEY1, THBS1, CPE, GREB1, ACTG2, RRAGA,
PDZRN3, PITX3, NID1, WT1, CTSG, CPVL, HMGB2, MAP2K6, HS2ST1, ARL6IP1, CHN2, CNN1, PTPRN2, ACAA2, CHGB, MEIS1, TM4SF1, RGS4, SLC2A3, PLIN2, LGALS2, ASRGL1, HNMT, MEIS2, A2M,
GASK1B, RNF144A, ANK2, PDLIM3, DDX11, DPYSL2, OXA1L, CHGA, TSPAN7, PLN, SGCE, MYCN, C7, SFRP4, DPYD, MRTFB, QPRT, FTO, PDGFD, ANPEP, AFP, SNAI2, PAN2, ADD3, IGF1,
RTN2, HAUS4, TMEM38B, STMN2, GAS1, CD200, SIRT3, ACTA2, ZFPM2, COL9A3, NES, REG3A, MYH11, NPY, GUCY1B1, PCSK1, DES, RIMBP2, LAMP5, PNMA1, SLC75A1, KHDRBS3, PLAT, FGFR3, NSG1,
SST, RNPS1, BAMBI, DPYSL3, PBX3, CPNE1, FXYD6, DMD, KCTD12, COL6A3, CLCA1, COPS7A, EBAG9, DNALI1, BHLHE41, POGLUT2, HOXB6, LY6H, PLLP, IL17RB, ITPR1, ENC1, CDH2, RGS5, CILP,
ATP2A2, CDC45, KPNA2, H2AX, SRPX, PCSK1N, LRRC17, NR2F1, UBE2C, NECTIN3, ZNF589, RPS5, HOXC6, SV2A, ATRAID, TXNL1, PDGFRA, ZNF512B, DEFA6, NEFM, AOC1, NUDT21, COL15A1, EPAS1, MUC16,
SPRY2, SERPINA1, ICAM2, METTL9, GUCY2C, LSM5, PCP4, THBS4, CDC42EP3, EFNB2, UQCRC2, SOX17, NNAT, DBH, ATXN1, HERPUD1, DIRAS3, NSL1, JAM3, GSTM3, ANO1, CD74, CRMP1, RAI2, EML4,
MPO, AP1S2, HOXC4, KLF10, CRABP2, MAFB, PPT1, CRIP1, SPARCL1, CYTL1, EMX2, NSG2, CHRNA3, SPATS2L, BMERB1, VIL1, DEFA5, SCN3B, GARS1, MYL6B, APLP2, LDB2, MDK, NEK2, LOX,
DDC, NRCAM, COLEC12, DCX, TLR4, GNG4, IFRD2, KLK8, ZWINT, FKBP5, KCNF1, GALNT6, MYLK, NDUFAB1, APEX1, ATP5F1A, SEZ6L2, HNRNPD, PHOX2B, IER5, GOLGA8A, RPA3, LYPLA1, FOXL2, AKT3,
CNIH1, BTNL8, ARSL, ALDH1A2, AGTR1, RNF128, SCD5, LGALS13, RNASET2, TADA2A, UQCRC1, ETS2, B4GALT6, RAMP1, CDH11, GPA33, NCALD, SPRY4, PLPPR4, STAT5B, ASCL1, DOK5, MRPL19, TOMM20, ASH2L
